# BRD-K44100512_KIN001-043_MDAMB231_24_h_3.33_um

Organism: Homo sapiens
Source: Harmonizome dataset LINCS L1000 CMAP Signatures of Differentially Expressed Genes for Small Molecules
Set type: small molecule perturbation
Association: gene-small molecule associations by differential expression of gene following small molecule perturbation
Measurement: gene expression by L1000 assay

Increased expression (38):
L1CAM, ATF4, ESR1, AREG, PSAT1, SLCO3A1, CBS, TARS1, PSPH, FAH, ASS1, MEF2C, SPON2, ASNS, YARS1, DDIT4, SLC3A2, XPOT, F12, PCK2, CYP1A1, CCNB1IP1, SOX4, CXCL5, NEU1,
CXCL14, QPRT, TRIB3, COL14A1, GPNMB, 1060P11.3, DDX17, CYB5R1, FOLR1, TIPARP, SLC7A11, RSL1D1, FCGR2B

Decreased expression (51):
IGLL1, SLC26A2, F3, CDKN2C, MT1X, GLUL, BASP1, AGR2, TRBC1, BEX1, PTTG1, CCN2, IRS2, PRSS23, CAV1, SMAD3, ALCAM, PEG10, MYBL1, SPARC, HBB, CPE, PRKAR2B, KIF20A, LEFTY1,
FSTL1, TCF7L1, RGS4, S100A12, RPA3, IL7R, PLOD2, TXNIP, SERPINB9, TFPI2, CNN3, IGHD, H4C3, CXCR4, IGFBP7, ASPM, H2AZ2, CLIC3, IGHM, ID1, IGLV2-23, NUSAP1, RASA1, JADE2, SERPINE1,
STMN1
